sulfadimidine
Homo sapiens, Harmonizome dataset LINCS L1000 CMAP Chemical Perturbation Consensus Signatures

Set type: small molecule perturbation
Association: gene-small molecule associations by differential expression of gene following small molecule perturbation
Measurement: gene expression by L1000 assay

Increased expression (1):
PAK1
